CPD001 MCF7 6H-loxapine succinate-10.0
Homo sapiens, Enrichr library LINCS L1000 Chem Pert

Set type: genes differentially expressed after treatment with a drug or compound
Resource: https://clue.io/

Up-regulated or higher (13):
- AHCYL2 (adenosylhomocysteinase like 2)
- CDIP1 (cell death inducing p53 target 1)
- CDK5R1 (cyclin dependent kinase 5 regulatory subunit 1)
- CLTB (clathrin light chain B)
- FAM149B1 (family with sequence similarity 149 member B1)
- FERMT2 (FERM domain containing kindlin 2)
- FUBP1 (far upstream element binding protein 1)
- HK1 (hexokinase 1)
- MAMLD1 (mastermind like domain containing 1)
- MISP (mitotic spindle positioning)
- PAK4 (p21 (RAC1) activated kinase 4)
- PLCB3 (phospholipase C beta 3)
- PLEKHJ1 (pleckstrin homology domain containing J1)

Down-regulated or lower (30):
- ATXN10 (ataxin 10)
- BECN1 (beclin 1)
- CEP76 (centrosomal protein 76)
- COLGALT2 (collagen beta(1-O)galactosyltransferase 2)
- COPS7B (COP9 signalosome subunit 7B)
- CYBB (cytochrome b-245 beta chain)
- CYP2E1 (cytochrome P450 family 2 subfamily E member 1)
- EFCAB11 (EF-hand calcium binding domain 11)
- EIF1AX (eukaryotic translation initiation factor 1A X-linked)
- EPAS1 (endothelial PAS domain protein 1)
- EPS8 (EGFR pathway substrate 8, signaling adaptor)
- IQCH (IQ motif containing H)
- ITGA8 (integrin subunit alpha 8)
- LARP1 (La ribonucleoprotein 1, translational regulator)
- LOC440434
- MBNL2 (muscleblind like splicing regulator 2)
- NPR2 (natriuretic peptide receptor 2)
- NRIP3 (nuclear receptor interacting protein 3)
- OR10J1 (olfactory receptor family 10 subfamily J member 1)
- PIGF (phosphatidylinositol glycan anchor biosynthesis class F)
- PKLR (pyruvate kinase L/R)
- STK39 (serine/threonine kinase 39)
- TDRD3 (tudor domain containing 3)
- TF (transferrin)
- THAP1 (THAP domain containing 1)
- ZNF783 (zinc finger protein 783)
- ZNF79 (zinc finger protein 79)
- ZNHIT2 (zinc finger HIT-type containing 2)
- ZNHIT3 (zinc finger HIT-type containing 3)
- ZNHIT6 (zinc finger HIT-type containing 6)
